# LJP005 HS578T 24H-YM-201636-10

Organism: Homo sapiens
Source: Enrichr library LINCS L1000 Chem Pert
Set type: genes differentially expressed after treatment with a drug or compound
Resource: https://clue.io/

Up-regulated or higher (107):
VAT1 HLA-DQA1 ABCC4 WIPI1 GRN NPC1 FOXD1 MMP3 HMGCS1 KLF4 CCDC85B SLC5A3 HMG20B IDI1 HDAC6 WDR19 ERG28 BEX3 KLHL21 RAB29 MSMO1 TYRP1 PNKP HS1BP3 RASA1
CDKN1A CALML3 CLEC2B NUPR1 CTSA SST CAMLG SCD ACAT2 LSS RAP2A FXYD2 UXT MYO6 CCNG1 GPNMB WSB1 NEU1 NPC2 IGBP1 QPRT CDC25B SPATA20 STXBP1 SELENOP
SQLE CHI3L1 NOP53 SOX4 PRG2 ACTMAP MAF FDPS LIPA KRT20 CDK19 HMOX1 ETV1 TPSAB1 CTSK BACE2 SRPX ITPR3 WDR13 MAGEA3 FDFT1 CDKN1C ABHD4 RALA TSC22D3
TM4SF1 FADS1 CEBPA GNPDA1 HMGCR CLC EBP SLC2A6 INSIG1 TRAPPC6A LINC00342 PNPLA3 SLC16A6 FZD7 ACLY DSC2 MAFB CCNG2 TMEM97 YPEL5 FOXO4 LDLR WDR45 DALRD3 NOTCH2NLA
DHCR7 KRT6B FLRT2 OGT KRT16 CYP51A1 TPP1

Down-regulated or lower (92):
- KRT7 (keratin 7)
- RRM2 (ribonucleotide reductase regulatory subunit M2)
- ALDH1A2 (aldehyde dehydrogenase 1 family member A2)
- TCIM (transcriptional and immune response regulator)
- DDX10 (DEAD-box helicase 10)
- TFRC (transferrin receptor)
- LTF (lactotransferrin)
- MCM3 (minichromosome maintenance complex component 3)
- CTPS1 (CTP synthase 1)
- PA2G4 (proliferation-associated 2G4)
- MCM2 (minichromosome maintenance complex component 2)
- SRGN (serglycin)
- MSLN (mesothelin)
- TMEM176A (transmembrane protein 176A)
- SFRP1 (secreted frizzled related protein 1)
- ZWINT (ZW10 interacting kinetochore protein)
- NMU (neuromedin U)
- P4HB (prolyl 4-hydroxylase subunit beta)
- POLE2 (DNA polymerase epsilon 2, accessory subunit)
- DNAJC9 (DnaJ heat shock protein family (Hsp40) member C9)
- MYCBP (MYC binding protein)
- MCM4 (minichromosome maintenance complex component 4)
- TACSTD2 (tumor associated calcium signal transducer 2)
- IL32 (interleukin 32)
- TGM2 (transglutaminase 2)
- CP (ceruloplasmin)
- PGAM1 (phosphoglycerate mutase 1)
- SERPINA1 (serpin family A member 1)
- PLOD2 (procollagen-lysine,2-oxoglutarate 5-dioxygenase 2)
- COL4A6 (collagen type IV alpha 6 chain)
- MDK (midkine)
- SLPI (secretory leukocyte peptidase inhibitor)
- GINS2 (GINS complex subunit 2)
- TMEM176B (transmembrane protein 176B)
- ID3 (inhibitor of DNA binding 3)
- F3 (coagulation factor III, tissue factor)
- ALDH1A1 (aldehyde dehydrogenase 1 family member A1)
- YWHAB (tyrosine 3-monooxygenase/tryptophan 5-monooxygenase activation protein beta)
- SLC25A13 (solute carrier family 25 member 13)
- IGF1 (insulin like growth factor 1)
- ASCC3 (activating signal cointegrator 1 complex subunit 3)
- ALDH3A1 (aldehyde dehydrogenase 3 family member A1)
- CDC25A (cell division cycle 25A)
- SERPINB9 (serpin family B member 9)
- CDK2 (cyclin dependent kinase 2)
- FEN1 (flap structure-specific endonuclease 1)
- TUBB2A (tubulin beta 2A class IIa)
- GPRC5A (G protein-coupled receptor class C group 5 member A)
- CCND3 (cyclin D3)
- RARRES1 (retinoic acid receptor responder 1)
- SNAP25 (synaptosome associated protein 25)
- HHEX (hematopoietically expressed homeobox)
- NME1 (NME/NM23 nucleoside diphosphate kinase 1)
- NUP98 (nucleoporin 98 and 96 precursor)
- ATP1B1 (ATPase Na+/K+ transporting subunit beta 1)
- RRP15 (ribosomal RNA processing 15 homolog)
- STAT1 (signal transducer and activator of transcription 1)
- TYMS (thymidylate synthetase)
- SHC1 (SHC adaptor protein 1)
- KRT18 (keratin 18)
- CLU (clusterin)
- LIMCH1 (LIM and calponin homology domains 1)
- PCNA (proliferating cell nuclear antigen)
- C3 (complement C3)
- DTL (denticleless E3 ubiquitin protein ligase adapter)
- GLIPR1 (GLI pathogenesis related 1)
- PRKCH (protein kinase C eta)
- ALOX5 (arachidonate 5-lipoxygenase)
- TIPARP (TCDD inducible poly(ADP-ribose) polymerase)
- SLC16A3 (solute carrier family 16 member 3)
- MCM5 (minichromosome maintenance complex component 5)
- KRT81 (keratin 81)
- PON2 (paraoxonase 2)
- ABLIM1 (actin binding LIM protein 1)
- AKR1C3 (aldo-keto reductase family 1 member C3)
- WFDC2 (WAP four-disulfide core domain 2)
- MYBL2 (MYB proto-oncogene like 2)
- PTS (6-pyruvoyltetrahydropterin synthase)
- PRKACB (protein kinase cAMP-activated catalytic subunit beta)
- MLLT11 (MLLT11 transcription factor 7 cofactor)
- LRRC59 (leucine rich repeat containing 59)
- CCL2 (C-C motif chemokine ligand 2)
- CDK6 (cyclin dependent kinase 6)
- PSMB8 (proteasome 20S subunit beta 8)
- CAPN1 (calpain 1)
- CES1 (carboxylesterase 1)
- BNIP3 (BCL2 interacting protein 3)
- TUBB6 (tubulin beta 6 class V)
- TUBB3 (tubulin beta 3 class III)
- CSRP2 (cysteine and glycine rich protein 2)
- MCM6 (minichromosome maintenance complex component 6)
- CDC6 (cell division cycle 6)
